galantamine-2131
Homo sapiens, Harmonizome dataset CMAP Signatures of Differentially Expressed Genes for Small Molecules

Set type: small molecule perturbation
Association: gene-small molecule associations by differential expression of gene following small molecule perturbation
Measurement: gene expression by microarray

Increased expression (99):
AAMDC, AGGF1, ALDH2, APOC4, ARFRP1, ATG10, ATP9B, AURKA, BIN1, BTN3A1, C22orf31, CABP1, CALML3, CAMSAP2, CD79B, CDC42EP2, CDON, CENPO, COL10A1, COL4A2, CRAT, CSRP2, CUL7, CYLD, DAPK3,
DCAF1, DCAKD, DNAAF1, DNAAF11, DRC4, DUSP4, FABP3, FCAR, FCGR3B, FLOT1, FSHB, FZD3, GLP1R, H2BC8, HFE, HIF1AN, HLA-DRA, IFI6, IFNA14, INPP4A, ITPR2, IZUMO4, JADE3, KIF5C, KLHL35,
KLHL36, KRT85, LAMA5, MAP7, MED25, MRPS12, MVD, NOL3, NUDT18, NUMA1, OAS2, OTOR, P2RY1, PALS1, PGAM2, PLK3, PLSCR3, PML, PPP2R3B, PRLH, RNASE3, RRBP1, SEMA4G, SENP7, SERPINA5,
SIN3B, SLC15A3, SRC, SSX3, STOML1, STUM, SYN2, TAP2, TAPT1, THAP10, TRAF1, TSC2, TTLL7, UBR2, UBR4, WDR25, WDR59, XYLT2, ZBTB22, ZBTB43, ZC3H7B, ZMAT4, ZMAT5, ZNF276

Decreased expression (97):
- SLC3A1 (solute carrier family 3 member 1)
- NPM3 (nucleophosmin/nucleoplasmin 3)
- KDM5C (lysine demethylase 5C)
- GSTT1 (glutathione S-transferase theta 1)
- TBC1D17 (TBC1 domain family member 17)
- TET3 (tet methylcytosine dioxygenase 3)
- SPR (sepiapterin reductase)
- CYP17A1 (cytochrome P450 family 17 subfamily A member 1)
- RNF2 (ring finger protein 2)
- CLEC4E (C-type lectin domain family 4 member E)
- EXOSC1 (exosome component 1)
- AXIN1 (axin 1)
- MAGEH1 (MAGE family member H1)
- CLPB (ClpB family mitochondrial disaggregase)
- USP19 (ubiquitin specific peptidase 19)
- ZNF8 (zinc finger protein 8)
- RAB17 (RAB17, member RAS oncogene family)
- DGAT1 (diacylglycerol O-acyltransferase 1)
- DOK5 (docking protein 5)
- NABP1 (nucleic acid binding protein 1)
- CLCF1 (cardiotrophin like cytokine factor 1)
- BPHL (biphenyl hydrolase like)
- PADI1 (peptidyl arginine deiminase 1)
- CTNNBIP1 (catenin beta interacting protein 1)
- SP4 (Sp4 transcription factor)
- PCDHGB5 (protocadherin gamma subfamily B, 5)
- OPA3 (outer mitochondrial membrane lipid metabolism regulator OPA3)
- FLCN (folliculin)
- INF2 (inverted formin 2)
- SH3YL1 (SH3 and SYLF domain containing 1)
- TAF15 (TATA-box binding protein associated factor 15)
- NOL10 (nucleolar protein 10)
- PGGT1B (protein geranylgeranyltransferase type I subunit beta)
- EDAR (ectodysplasin A receptor)
- IGLL3P (immunoglobulin lambda like polypeptide 3, pseudogene)
- GJA1 (gap junction protein alpha 1)
- HOXC8 (homeobox C8)
- TEDC2 (tubulin epsilon and delta complex 2)
- TUT1 (terminal uridylyl transferase 1, U6 snRNA-specific)
- CIDEC (cell death inducing DFFA like effector c)
- APH1B (aph-1B gamma-secretase subunit)
- GIT1 (GIT ArfGAP 1)
- GPR27 (G protein-coupled receptor 27)
- TNFRSF14 (TNF receptor superfamily member 14)
- SCGB2A2 (secretoglobin family 2A member 2)
- CDA (cytidine deaminase)
- LRP5 (LDL receptor related protein 5)
- SULT1B1 (sulfotransferase family 1B member 1)
- TMEM53 (transmembrane protein 53)
- TRPV1 (transient receptor potential cation channel subfamily V member 1)
- H2BC10 (H2B clustered histone 10)
- DPY19L2P2 (DPY19L2 pseudogene 2)
- IFT70A (intraflagellar transport 70A)
- THBS4 (thrombospondin 4)
- ZNF250 (zinc finger protein 250)
- TRPC4AP (transient receptor potential cation channel subfamily C member 4 associated protein)
- DHX35 (DEAH-box helicase 35)
- PPDPF (pancreatic progenitor cell differentiation and proliferation factor)
- CYP27B1 (cytochrome P450 family 27 subfamily B member 1)
- PWAR5 (Prader Willi/Angelman region RNA 5)
- ATG16L1 (autophagy related 16 like 1)
- PREX2 (phosphatidylinositol-3,4,5-trisphosphate dependent Rac exchange factor 2)
- UBQLN4 (ubiquilin 4)
- SLC2A8 (solute carrier family 2 member 8)
- IL11RA (interleukin 11 receptor subunit alpha)
- SNAI1 (snail family transcriptional repressor 1)
- ZNF749 (zinc finger protein 749)
- MTNAP1 (mitochondrial nucleoid associated protein 1)
- LMNB1 (lamin B1)
- RNF122 (ring finger protein 122)
- METRN (meteorin, glial cell differentiation regulator)
- BNC2 (basonuclin zinc finger protein 2)
- H4C11 (H4 clustered histone 11)
- MX1 (MX dynamin like GTPase 1)
- GNG4 (G protein subunit gamma 4)
- PMCH (pro-melanin concentrating hormone)
- ZNF155 (zinc finger protein 155)
- CORT (cortistatin)
- EFNA3 (ephrin A3)
- AGPAT3 (1-acylglycerol-3-phosphate O-acyltransferase 3)
- LNPEP (leucyl and cystinyl aminopeptidase)
- BTBD18 (BTB domain containing 18)
- ZBTB48 (zinc finger and BTB domain containing 48)
- ALS2CL (ALS2 C-terminal like)
- UBE2NL (ubiquitin conjugating enzyme E2 N like (gene/pseudogene))
- MCOLN1 (mucolipin TRP cation channel 1)
- CCDC85C (coiled-coil domain containing 85C)
- MRPL28 (mitochondrial ribosomal protein L28)
- NFKBIL1 (NFKB inhibitor like 1)
- ELP3 (elongator acetyltransferase complex subunit 3)
- LRP2 (LDL receptor related protein 2)
- MICA (MHC class I polypeptide-related sequence A)
- MEGF8 (multiple EGF like domains 8)
- LZTS3 (leucine zipper tumor suppressor family member 3)
- CNR2 (cannabinoid receptor 2)
- ZBTB38 (zinc finger and BTB domain containing 38)
- SPRYD7 (SPRY domain containing 7)
